Organism: Rattus norvegicus
Source: Enrichr library TG GATES 2020
Set type: genes differentially expressed in rat or human cells and tissues after a compound
Resource: https://toxico.nibiohn.go.jp/english/

Genes (526):
Abcb1a, Abcb9, Abcc4, Abcc6, Abcg5, Abhd1, Abhd4, Acly, Acsl5, Acyp1, Acyp2, Adamts7, Adgre1, Adh4, Adipor2, Adpgk, Adrm1, Adss1, Aen, Afg3l2, Ahsa1, Aimp2, Akap1, Akr7a3, Alas1,
Aldh1a1, Aldh5a1, Aldoa, AMD2, Anxa7, Ap1s3, Apex1, Api5, Apmap, Aqp8, Por, Arih2, Arpc4, Arpp19, Asf1a, Atad2, Atad3a, Atp2b2, Atp6v1g1, Atrn, Azin2, Baiap2l1, Bbox1, Bcar3, BCL2A1A,
Bcs1l, Bhlhe40, Bmf, Btg2, Ca14, Ca3, Cacybp, Caprin1, Carhsp1, Cavin3, Cc2d1b, Ccl6, Ccnd1, Cct3, Cct6a, Cct8, Cdc45, Cdc50b, Cdca7, Cdk2, Cdt1, Cemip, CGCT, Chaf1a, Chordc1,
Chpf, Chpf2, Cited2, Clcn5, Cltb, Cmtm6, Coq10a, Coq8a, Cpsf6, Cpt1a, Cpt2, Crb3, Creb3, Creg1, Crem, Crot, Cryl1, Csrp1, Ctf1, Ctps1, Cxcl12, Cyfip2, Cyp17a1, Cyp1a1, Cyp1a2,
Cyp2d4, Cyp8b1, Daam1, Dapk1, Ddhd1, Ddx21, Ddx39a, Dhcr7, Dhx30, Dimt1, Dipk2a, Dixdc1, Dlgap1, Dnajb1, Dnajb6, Dnm1l, Dscc1, Dtl, E2f1, E2f6, Eaf1, Ecpas, Eef1e1, Eif2a, Eif2b3,
EIF3J1, Elapor1, Enc1, Entpd5, Ephx1, Erp44, Ethe1, Extl1, Faap20, Fabp5, Fads2, Fasn, Fbxo30, Fech, Fga, Fgf21, Fggy, Fkbp5, Ftsj3, Gaa, Gabarapl1, Gas5, Gch1, Gckr, Gclc,
Gclm, Gemin4, Gemin6, Ggct, Ghrl, Gins1, Gjb2, Gldc, Gnai3, Gnl3, Gpr108, Gpx2, Gramd2b, Gsr, Gss, Gsta3, Gsta4, Gstt3, Gtf2h1, Gucy1b2, H1f0, Hamp, Haus6, Hdgf, Heatr1,
Herc3, Hes6, Hexb, Hibch, Hirip3, Hlcs, Hmgcr, Hnrnpa2b1, Hsdl2, Hsf2, Hsp90ab1, Hsp90ab1-ps23, Hspb8, Hsph1, Htatip2, Hyou1, Iars1, Ift88, Igfals, Igfbp2, Il33, Impdh2, Inhba, Inhbc, Insig2,
Ipo11, Ipo4, Ipo5, Ipo7, Ipp, Irs3, Isg20, Isoc2b, Ivd, Iyd, Josd1, Jund, Kat14, Kcnj8, Keap1, Kif21a, Kmt2e, Krt19, Krt79, Krt87, L3hypdh, L3mbtl2, Laptm4b, Lcmt1, Lgals8,
Lgsn, Lhpp, Lin54, LOC100910558, LOC100910973, LOC501038, Ly6e, Lysmd2, Mafg, Mapk1, MCHM2, Mcm3, Mcm4, Mcm5, Mcm6, Mcm7, Mcrip2, Mdm2, Me1, Mettl2a, Mfhas1, Mga, Mgam, Mgat4b, Mgme1,
Mgst2, Mms22l, Mri1, Mrpl47, Mrpl49, Mrps2, Msh3, Mt2, Mtap, Mtmr7, Mtrf1l, Mybl1, Naa10, Naa15, Nampt, Nap1l1, Nars1, Ndst1, Ndufaf4, Nectin2, Cbfb, Nfyb, Nifk, Nob1, Nol3, Nolc1,
Nop2, Nop56, Nop58, Npas2, Nploc4, Nqo1, Nr1d1, Nr1d2, Nr1i3, Nr3c1, Nrep, Nrg1, Nsfl1c, Nsun2, Nt5dc1, Nucb2, Nucleolin, Nudcd2, Nup107, Nup153, Nup43, Nup85, Nup93, Nxt1, Oaf,
Odc1, Olr59, Onecut2, Pa2g4, Pabpc4, Pak1ip1, Pcp4l1, Pde4b, Pdgfrb, Pelo, Pfdn2, Pgrmc2, Phf6, Phgdh, Phtf1, Pi4k2b, Pigp, Pklr, Pla2g12a, Pla2g4a, Plaa, Pld4, Plek2, Plekhb1, Plxna2,
Pmm1, Pnpla3, Pold1, Pold2, Polr1b, Polr1f, Polr3g, Popdc2, Ppan, Ppat, Ppcs, Ppdpf, Ppil1, Ppp2r1b, Prdx6-ps2, Prkcb, Prmt3, Prmt7, Prpf38b, Prps1, Psip1, Psma1, Psma2, Psma4, Psma5,
Psma7, Psmb3, Psmb4, Psmb7, Psmb9, Psmc2, Psmc3, Psmc4, Psmc5, Psmc6, Psmd1, Psmd12, Psmd13, Psmd14, Psmd2, Psmd3, Psmd4, Psmd5, Psmd6, Psmd7, Psme4, Ptges3, Ptpn21, Ptprf, Ptrh2,
Pus1, Pus3, Pygl, Rab30, Rab32, Rab5if, Rad18, Rad23b, Rapgef4, Rb1, Rbis, RBM12B1, Rcan1, Rcc2, Rdh5, Reep5, Rhbdf1, Rhob, Riox1, Rnf125, Rprm, Rrp12, Rrp8, RT1-CE16, RT1-CE5,
RT1-Da, S1pr1, Scd, Sdf2l1, Sdr42e1, Sdsl, Sectm1b, Selenbp1, Sema4a, Sema6a, Serpina6, Setd4, Sez6, Sgf29, Slbp, Slc17a3, Slc19a2, Slc1a4, Slc22a7, Slc25a17, Slc25a23, Slc25a25, Slc25a37, Slc26a1, Slc34a2,
Slc35e3, Slc3a2, Slc43a1, Slc48a1, Slc6a6, Slc6a9, Slco1a6, Slco2a1, Slfn2, Slfn3, Slfn5, Smad7, Smg5, Smim14, Smim26, Snx10, Sox4, Spata13, Spink1, Spryd7, Sqstm1, Srsf4, Srxn1, Stk40, Stra6l,
Sub1, Sv2b, Tap1, Tardbp, Tbl3, Tcn2, Tent4b, Tgfa, Thnsl2, Thrsp, Timcc, Timm29, Timm8a1, Timm9, Tm2d3, Tma16, Tmem144, Tmem252, Tmem259, Tmem41a, Tmem62, Tnfrsf9, Tnfsf13, Tom1l2, Tomm20,
Tomm70, Tomt, Topbp1, Tppp, Trib3, Trim37, Trmt61a, Tsc22d1, Tsku, Tsnax, Tspyl4, Tsr1, Ttc13, Ttc3, Tuba4a, Tubb4b, Txnl1, Txnrd1, U2af1l4, Ube2k, Ubqln2, Ubxn2a, Ubxn4, Ubxn8, Ufd1,
Ugdh, Ugt2b1, Ugt2b34l1, Ugt2b7, Unkl, Usf2, Usp10, Usp14, Utp20, Vegfc, Vsig10, Wdr12, Wwc3, Xpnpep2, Xpo1, Xpot, Xrcc6, Ywhag, Zeb2, Zfand2a, Zfp367, Zfp639, Zfp697, Zmynd19, Zwint

Set: 24hr flutamide
